Organism: Homo sapiens
Source: Harmonizome dataset DeepCoverMOA Drug Mechanisms of Action
Set type: drug perturbation
Association: gene-small molecule associations by differential expression of gene following small molecule perturbation
Measurement: protein expression by mass spectrometry

High expression (99):
- BLZF1 (basic leucine zipper nuclear factor 1)
- CCDC73 (coiled-coil domain containing 73)
- NR1D2 (nuclear receptor subfamily 1 group D member 2)
- AMOTL1 (angiomotin like 1)
- TNKS (tankyrase)
- AMOTL2 (angiomotin like 2)
- AMOT (angiomotin)
- SGSH (N-sulfoglucosamine sulfohydrolase)
- BICRA (BRD4 interacting chromatin remodeling complex associated protein)
- CASC3 (CASC3 exon junction complex subunit)
- HNF4A (hepatocyte nuclear factor 4 alpha)
- CPAP (centrosome assembly and centriole elongation protein)
- AXIN2 (axin 2)
- RNF146 (ring finger protein 146)
- ATP7B (ATPase copper transporting beta)
- ZNF28 (zinc finger protein 28)
- MYH15 (myosin heavy chain 15)
- RAB27B (RAB27B, member RAS oncogene family)
- SRPX (sushi repeat containing protein X-linked)
- KMT2B (lysine methyltransferase 2B)
- COMMD6 (COMM domain containing 6)
- RGS20 (regulator of G protein signaling 20)
- KDELR3 (KDEL endoplasmic reticulum protein retention receptor 3)
- IFIH1 (interferon induced with helicase C domain 1)
- AXIN1 (axin 1)
- KIF13A (kinesin family member 13A)
- SEMA3B (semaphorin 3B)
- KIF1B (kinesin family member 1B)
- PEX19 (peroxisomal biogenesis factor 19)
- PCBD2 (pterin-4 alpha-carbinolamine dehydratase 2)
- RWDD3 (RWD domain containing 3)
- PABIR1 (PP2A Aalpha (PPP2R1A) and B55A (PPP2R2A) interacting phosphatase regulator 1)
- FAM117B (family with sequence similarity 117 member B)
- PEX26 (peroxisomal biogenesis factor 26)
- PDZD11 (PDZ domain containing 11)
- EGR1 (early growth response 1)
- RPL31 (ribosomal protein L31)
- GLCCI1 (glucocorticoid induced 1)
- RAET1G (retinoic acid early transcript 1G)
- ZBTB45 (zinc finger and BTB domain containing 45)
- PLEKHN1 (pleckstrin homology domain containing N1)
- PLAUR (plasminogen activator, urokinase receptor)
- ZFAT (zinc finger and AT-hook domain containing)
- TRIM39 (tripartite motif containing 39)
- IL17RA (interleukin 17 receptor A)
- PNPLA6 (patatin like domain 6, lysophospholipase)
- PLAAT3 (phospholipase A and acyltransferase 3)
- CHST3 (carbohydrate sulfotransferase 3)
- DEF8 (differentially expressed in FDCP 8 homolog)
- AMACR (alpha-methylacyl-CoA racemase)
- DENND4A (DENN domain containing 4A)
- DXO (decapping exoribonuclease)
- CLIC6 (CLIC family member 6)
- NRP1 (neuropilin 1)
- PES1 (pescadillo ribosomal biogenesis factor 1)
- TMT1A (thiol methyltransferase 1A)
- HRH1 (histamine receptor H1)
- ACTMAP (actin maturation protease)
- TPGS2 (tubulin polyglutamylase complex subunit 2)
- PMS2 (PMS1 homolog 2, mismatch repair system component)
- ZBED8 (zinc finger BED-type containing 8)
- RNF26 (ring finger protein 26)
- CBR3 (carbonyl reductase 3)
- SLC39A4 (solute carrier family 39 member 4)
- MT-ND5 (mitochondrially encoded NADH dehydrogenase 5)
- TMEM120A (transmembrane protein 120A)
- APOBEC3G (apolipoprotein B mRNA editing enzyme catalytic subunit 3G)
- SEMA4B (semaphorin 4B)
- ULK1 (unc-51 like autophagy activating kinase 1)
- OGG1 (8-oxoguanine DNA glycosylase)
- CC2D2A (coiled-coil and C2 domain containing 2A)
- TMEM179B (transmembrane protein 179B)
- CUX1 (cut like homeobox 1)
- ADCK1 (aarF domain containing kinase 1)
- TRIML2 (tripartite motif family like 2)
- CAMSAP2 (calmodulin regulated spectrin associated protein family member 2)
- SNAP91 (synaptosome associated protein 91)
- SH3BP2 (SH3 domain binding protein 2)
- TJP3 (tight junction protein 3)
- ZNF618 (zinc finger protein 618)
- TIMP1 (TIMP metallopeptidase inhibitor 1)
- VGF (VGF nerve growth factor inducible)
- WSB1 (WD repeat and SOCS box containing 1)
- DPP4 (dipeptidyl peptidase 4)
- FMNL3 (formin like 3)
- EIF2B4 (eukaryotic translation initiation factor 2B subunit delta)
- LDHD (lactate dehydrogenase D)
- SCRN3 (secernin 3)
- BCL10 (BCL10 immune signaling adaptor)
- GALNT13 (polypeptide N-acetylgalactosaminyltransferase 13)
- KLHL17 (kelch like family member 17)
- LRP6 (LDL receptor related protein 6)
- CR2 (complement C3d receptor 2)
- PDE2A (phosphodiesterase 2A)
- FAM171A2 (family with sequence similarity 171 member A2)
- CGNL1 (cingulin like 1)
- MBP (myelin basic protein)
- FHIT (fragile histidine triad diadenosine triphosphatase)
- DBNL (drebrin like)

Low expression (99):
CYP1A1, UNC93B1, NFE2L2, ADGRF1, FGFBP1, GRHL1, IFT70A, FBXL2, PER2, PDE9A, PRDM11, ACTBL2, PLEKHB1, PIP, ALDH1A3, MOSPD3, TNFAIP1, RNF115, AAMDC, CDK6, ZNF888, TLCD3A, BTBD3, TSR2, NDST1,
GDA, MAGEF1, FZD3, TESK1, M1AP, CREG1, F3, HNRNPU, ZNF76, CCN1, TUB, TNFRSF12A, MID2, ALDH1A2, SPC24, SYTL3, MOB2, SLC6A8, RPAIN, CLIP4, SMIM19, NR2F2, ORC6, GRAMD2B, B4GALT2,
WASHC3, TMEM63A, PIGL, NOS3, PIM1, DMD, AP1S2, XTBD1, SLC38A2, ZNF655, ZNF814, HAS3, HBA1, RMDN2, STC2, ARHGEF26, ENOX2, LTAP1, ABITRAM, ABTB3, SMAD3, HEMK2, PPP1R11, FBXL16, ZNF700,
MXRA7, COMMD5, SLC2A1, HMGCS1, CNTNAP1, CPA4, SRSF8, AEN, MARCHF7, CRISPLD2, CCDC66, TMEM39A, ZNF394, SLC35E1, RUNX3, HOMEZ, BBS1, RABEP2, CLN3, RPL29, NOPCHAP1, ANAPC11, ANKRD13C, CMIP

Set: IWR-1
Link: https://pubchem.ncbi.nlm.nih.gov/compound/44483163
